Organism: Homo sapiens
Source: Enrichr library HDSigDB Human 2021
Set type: gene signatures collected for Huntington's disease research
Resource: https://www.hdinhd.org/

Genes (758):
TMEM59L, GPSM3, FST, ST3GAL2, TNFRSF19, MAN2A2, UBQLN4, MSRB3, CYP27A1, PIEZO1, CAMK2G, WWC2, GRIN2D, HDAC11, CHRM2, EGLN2, FAM89B, KIF14, THNSL2, LRRC20, TMEM212, GLRX, CCDC136, BTN2A1, ADORA3,
GANC, SNHG20, CHMP2B, MYOM1, AMZ1, MCTS1, PEX5L, TMEM232, SLC35E2A, TUT4, STRCP1, SELENOW, IGFL4, OR4N4, CTPS2, NUPR1, TSPAN13, COL25A1, FAM120C, MINK1, FCRL5, RNLS, CPNE8, SLC68A1, CBX7,
RFNG, DVL1, SLC26A6, TBC1D32, CACNA1S, DNAJB6, ARHGAP21, TEX13C, ADGRF3, PSTPIP2, CERS5, STIMATE, RCBTB1, AFAP1L2, AP2B1, EFR3B, PHOSPHO1, KLHL24, FAM110C, COPZ2, SAA4, AHCYL2, DCTN1, SKIL, CRTC2,
RASSF9, GDNF, ZSCAN5A, ANKRD52, PHF10, AMFR, PRKD1, KRTAP10-2, DAGLA, COL24A1, DLGAP4, BATF3, MAGEA8, CATSPER2, SLC38A3, CALCOCO2, DHTKD1, TNNI1, IKZF4, TCF19, PLBD2, ZNF598, GALNT13, ALDOA, MYORG,
ARMC8, BPIFA1, NUSAP1, SNX22, CD99, SAG, CD8A, NDUFV3, KRTAP10-6, RPS15A, DSC2, ERBB3, DUSP3, SEMA4D, SMAD7, PLCD4, LGR4, IQCE, TADA2B, RORC, DUSP13B, ZP3, RAPSN, RTN1, LRRC18,
CD164L2, CADM1, TBXAS1, CYB561A3, CHI3L1, JUP, NR1H2, TNK2, CNTLN, CLCNKB, MIR100HG, TMEM11, SMTNL2, ACVR1, DVL1P1, ALDH6A1, RARA, ETDC, ARMCX4, WEE2, FGG, TENM2, MLLT1, ITGB1, PRKAG3,
NFATC3, MAGEA3, PLXND1, SLC35E2B, SIMC1, STEAP3, RTTN, EIF4E3, SCAMP4, ANKRD39, GAS2L1, DDX11, GSE1, SMDT1, NREP, ARPP19, C4A, PTCH1, MLXIP, JAZF1, SLC37A4, EMX2OS, RNF103-CHMP3, TTN, VPS13D,
ME1, CD22, PRXL2C, ATP5F1C, KRTAP10-8, FAM110B, YIPF7, RYR1, CHGB, FGD6, MYCBP2, PLIN4, AHCYL1, PHKA1, VAPA, CTTN, CLCNKA, PHF2, MSRB1, KHDC1L, ARK2C, PTPN21, BNC2, MXRA8, CCDC198,
MAFG, KCNJ12, GSK3B, DMRT2, ATP2B2, RHOT1, SPEG, HOOK2, OSBPL7, INPPL1, NARF, RNF41, ASXL1, RAB1A, CNOT7, TCF25, MTERF1, F11, METTL22, KRTAP10-11, FAAH, SH3BP2, IMPDH2, SNX15, IPO7,
PMEPA1, EDA2R, ASB15, PREPL, SVIL, PSMC5, CEL, MIPOL1, OXT, ZNF316, DVL3, RWDD2B, NGEF, DAPK2, ZNF670, EIF2D, PLEKHA7, PNPLA7, PAH, NMRK1, RPS6KA6, AIF1L, SRF, ETDB, EPS15L1,
DCUN1D4, KAT6B, AGO2, IFIH1, SLC12A7, ASPH, SCPEP1, USP54, MFF, OSTN, SYNPO2, TMC6, MAPK12, MLEC, LMO2, CSTF2T, ZNF683, ARG2, ARFGAP2, HIRA, KRTAP10-5, TMPRSS5, PACRGL, LRTM3, KIF7,
TYRP1, FCRL3, NIN, SLC52A2, SLC5A11, CD101, NCOR2, TFCP2L1, SQSTM1, RBM33, EGF, LIMCH1, SH3BP1, LRRN4CL, CDH2, ACACB, COL19A1, ERAS, SAMD4A, GUCY1B2, FOXN4, ETDA, KRTAP10-12, PDP1, HDLBP,
HTR2B, SPN, ITGA7, SLC25A12, CNKSR1, COL2A1, KRABD3, CARS2, FCGBP, ST3GAL5, RDH13, HS6ST2, TMEM109, ZNF746, DNAJB13, ATP1B4, TAB2, MRC2, SLC3A1, MBNL1, UBXN6, CTDSP1, CCPG1, RAPGEF1, BTN2A2,
NR3C2, RUMY4, CIMIP2B, TMEM266, FBXO41, GIMAP5, DYNC1LI1, CLDND1, KRTAP10-10, IQCM, MBOAT7, LRRC27, BAMBI, MLF1, KLHL29, NONO, GPR157, BCL7C, CYP3A5, RASEF, ADAMTSL1, CSNK1G1, TBC1D10A, MAGEA10, KRTAP10-3,
SPTBN1, CHUK, AIFM2, LNPK, TMEM25, CPED1, AKAP7, TM6SF1, ZNF841, SPTLC2, STK32C, MAGEA11, OBSCN, AKR7L, TMEM233, POMGNT2, TXNL1, ROBO1, RHOD, LDHB, FHL3, CPSF4L, WFDC13, STAB1, UNC13C,
PNMT, RPA1, NFATC2, HPS1, KANK1, TEAD1, SERINC2, CARD14, DNM2, CIMIP2A, FSD1L, CDHR2, NAGS, BCAR1, VCL, IGFL2, CD38, KRTAP10-9, FGFR4, ZSCAN5DP, IFNLR1, CCL25, SESN3, KHDC1, SPATS2L,
PARVB, CAMK2B, UAP1L1, PRKN, DNAJB12, KEAP1, CDC42BPB, DNASE1L1, EBF3, DSC3, NUDT19, STAU2, RNF167, WWP2, SRGAP2, HSF1, GALNTL6, COL16A1, SLC16A5, TPST2, AKR7A2, SMCO4, ZFYVE9, ADRM1, STAT6,
MTHFS, BHMT2, GYPC, PDLIM2, GLB1, SCN1B, ACAN, FAM114A1, MAGEA9B, EBF2, ECPAS, IDH3B, FHOD1, C4B, CASTOR3P, LPCAT3, POLE, CARM1, LRP2, TBC1D9B, TAS1R1, XPO4, CEP85, MAF1, CCDC69,
GSAP, TBC1D1, DEPTOR, TOMM5, MAGEA4, KCNJ11, SLC17A1, PDLIM7, MPRIP, PROZ, EIF2S2, PHYHD1, GGT7, PLPPR3, MRPS7, KRT17, KBTBD12, ATF4, SPPL3, MED25, TDO2, SLC2A7, NRP2, EEF2K, OR52N2,
SLC29A2, DHX37, NUF2, SCMH1, PAPOLA, VEGFA, LRP1B, MAN2C1, KRTAP10-1, CCT7, NUP205, SLC8B1, SSBP4, ABLIM2, SLFN5, SETD1B, RAD23A, KLHL30, RUMY2, SUN1, PATJ, PTPRN2, PCYOX1L, ACOX2, MAPT,
PTPN2, PDE2A, SPARC, ZNF205, SYNPO, FAM43A, DNA2, WHAMM, CSN2, XTBD1, B4GALT1, PTPRN, TRAPPC9, YPEL4, RTN2, TTLL7, TMEM35A, KISS1, TMEM184A, AGTPBP1, PPP6R1, GPD2, EFEMP2, INO80, NUMA1,
LRRK2, WIPF2, TMEM150A, ZNF296, AVIL, WDR59, ARHGEF10L, TOM1L2, MTX3, AK9, MCF2L, ASB2, ITIH4, RIN3, KRTAP10-4, KIF21A, PTPRR, SGSM1, MAP4K4, LRRC41, BTN2A3P, BCAS3, HOXB2, KIAA2013, CCDC183,
SLC52A1, LMOD1, PGK1, PABPC4, ZNF248, ZMYM1, PLA2G4C, MLLT10, ILF3, ERBB4, PLA2G4B, CLCN1, IDE, UBR3, SDHD, TSC2, ARHGEF3, COLQ, DNAJC4, FAM107B, ANKRD23, ANLN, P2RX6, RELT, MRTFB,
TMEM107, MIB2, DDX12P, ENO3, SNX1, SIX2, HPGD, UBAC2, MELK, PLPPR2, CAMKK1, MACROH2A1, OR9Q2, LETMD1, DDX11L8, SRPRA, EFCAB7, ATP9B, CHMP3, CHD1L, PLAU, CLPB, COA8, PARM1, SNHG15,
DMGDH, MYO15A, TMIGD3, CRTAP, STRC, KLF1, ZNF382, OR4N4C, LMO7, ANK3, ABLIM1, METAP1D, ZC3HC1, MYLK2, PODNL1, RGS16, MAD1L1, MARF1, IDH3A, OR4N2, ZNRD2, ZNF836, DYNC2H1, PDE6H, FASTK,
RUMY1, VRK2, HECTD4, CNBP, PILRB, SNX9, FBXW4, TMEM143, NADSYN1, ZSCAN5C, CALCOCO1, C2CD4C, MYPN, FAM53C, NDUFA10, KCMF1, TACC2, GCNT2, STXBP5, TIMD4, KDM6B, AR, VEGFD, RXRA, RUMY3,
NEAT1, MSANTD1, TTC3, UNC13B, PDLIM5, CPNE6, CC2D1A, CASTOR2, PRRC2B, KCNK2, STK40, SBF2, ZMAT4, INTS8, GNPTAB, RPS6KA5, NPY6RP, L1CAM, DAB2IP, UBE2D3, CAMK2A, OR2L13, TNRC6C, RPS6KA2, ZSCAN5B,
ZNF267, PREX1, KRT33A, KANSL3, SLC25A17, MSI2, SYNGR1, MYL2, IRF7, JAK2, RBM4, PTCD2, IGFL3, C4B_2, A1BG, SMYD2, ACVR1C, LDLRAD4, RIMS1, ALKBH3, WNK1, ENTPD2, SLC6A8, GRIP2, FAM174B,
IRX3, FBXW5, BTBD16, TPM2, LMF1, DOCK5, R3HDM2, MAGEA6, KCNJ18, TM2D3, DTNBP1, JMJD7-PLA2G4B, THBS1, NPAS2, MBP, TRAF4, LDB1, NFIX, CAVIN3, SLC16A9, RIC1, FEZ2, TMOD1, KRT81, ARL6IP4,
TNS1, SLC2A8, SLC34A1, SH2D1B, SGF29, TEPSIN, CYP3A43, GUCD1, BOLA3, MPO, MAGEA9, LDB3, ERN2, IRF2BPL, RTN4RL2, ATP6V1B2, TIMP1, MED7, AKR7A3, STK25, UEVLD, KRT83, ATP2A1, CDNF, AOC3,
PFKFB2, RYR2, HINT1, DNAH11, MBNL2, PDIA6, EXOC7, MUSTN1

Set: Myotonic Dystrophy 2 Markers In Human Biceps Brachii GSE37084
Study: GSE37084
